Organism: Homo sapiens
Source: Enrichr library L1000 Kinase and GPCR Perturbations
Set type: genes differentially expressed after knockdown, knockout, mutation or overexpression of the named gene
Resource: https://clue.io/

Up-regulated or higher (300):
ABCD2, ABCD4, ABCG4, ACBD4, ACKR2, ADAMTS20, AGFG2, AGTR2, AMELY, ANGEL2, ANKRD26, ANKRD40CL, ANO2, ARMC8, ATF7, ATM, ATP10A, ATP2B3, ATP6V0A2, ATXN3L, AVL9, BBS9, BEST2, BRD7P3, BTNL3,
C11ORF48, C12orf43, C1orf50, C2CD3, C5AR2, C8orf44, CACNA1C, CALY, CCDC25, CCDC40, CCDC82, CCL7, CD28, CD300C, CDX2, CFAP74, CHRNA6, CHST5, COL11A1, COL1A1, COPS2, COQ6, CPLANE1, CPT2, CRYGC,
CRYGD, CSF2, CST5, CUL5, CYP2A7P1, DAB1, DBF4B, DELE1, DHX57, DPYSL4, DRC11, DRD4, ECE2, EDRF1, EEF1A1, EEF1G, EFCAB6, EGF, EIF2B4, EIF3J, EPCAM, EXD2, EXOC6B, FAABTP, FANCF,
FICD, FLJ13224, FN3K, FOXD2, FOXL1, GABPA, GAPDH, GATB, GDAP2, GHR, GLMN, GLRA1, GNAT2, GNL3LP1, GNRH1, GOSR2, GPER1, GPN1, GPR161, GRM7, H2AC15, H2AJ, H3C6, HCRT, HEXA-AS1,
HIF3A, HINFP, HNRNPA1, HOXB8, HTN1, HTR2C, HTR4, HYAL4, HYDIN, ICAM5, ID2B, IFNA6, IFNW1, IKZF4, IL17A, IL3, INTS9, IPO9, IQCH, ISG20L2, IVD, KCNAB3, KCNJ14, KCNK1, KCNMB3,
KIF24, KIR2DS3, KIT, KLHL20, LINC00472, LINC00474, LLPH, LOC100093698, LOC100507164, LOC145678, LOXL1, LPCAT4, LY6G6E, MAGEL2, MAPKAPK5-AS1, MED17, MERTK, METTL2B, MLX, MMP20, MRPS11, MRPS22, MRS2, MTMR8, MTOR,
MUSK, MYO7B, NAA40, NAT10, NDUFA2, NME8, NPAT, NPHP1, NPHS1, NPVF, NSL1, NSUN7, NT5M, OLAH, OMP, OR1E1, OR2H2, OSBP, PALB2, PAX2, PCDHA2, PDE6B, PDPN, PEF1, PFDN1,
PFKFB2, PHF24, PHLPP2, PIK3C3, PIK3CG, PIWIL2, PLA2R1, PLAAT2, PLSCR1, PNLIPRP2, PNPLA4, POLH, POLR1C, PPIA, PPP1R7, PRDM9, PRKG1, PRP4K, PRRG2, PRUNE1, PTGDR, PUM1, PVT1, QPCTL, RBM34,
RECK, RIPOR2, RNF8, ROBO3, ROBO4, RPGRIP1L, RPL12, RPL13A, RPL19, RPL23A, RPL27, RPL3, RPL30, RPL39, RPL5, RPL7A, RPLP0, RPLP1, RPN1, RPS15, RPS18, RPS19, RPS20, RPS23, RPS24,
RPS28, RPS29, RPS4X, RSU1, RWDD2A, SCAI, SCN4A, SCNN1D, SCNN1G, SERPINA1, SGCD, SH2D3C, SIK2, SIM1, SIRT4, SLC1A6, SLC25A23, SLC25A42, SLC66A1, SLC6A20, SOCS2, SP3P, SPATA6L, STEEP1, STS,
SUPT7L, SVEP1, SYNRG, SYT5, TAS2R16, TBCE, TEP1, TEX11, TEX15, TEX41, TGIF2, TIAL1, TIMP1, TMLHE, TNFSF8, TNKS, TNNI3K, TNP2, TPT1, TRAPPC11, TRAV8-3, TRIM23, TRIM33, TRIM52, TRMO,
TRPV5, TTC13, UCP1, VPS11, VPS26C, WDR33, WDR77, WSCD2, ZBTB1, ZC4H2, ZKSCAN4, ZMYM6, ZNF132, ZNF135, ZNF180, ZNF224, ZNF227, ZNF235, ZNF3, ZNF322P1, ZNF354A, ZNF362, ZNF667, ZNF79, ZSCAN12

Down-regulated or lower (299):
ACADSB, ELAC2, F2RL3, GUCY1B2, YY2, KLK13, IL25, PTCH2, LGALS13, CDK19, H2AC4, CDON, NUDT7, KCNJ10, PFKFB1, SHMT1, WFDC8, ADCY10, POU6F2, ABCB11, ONECUT1, OR7A17, SLC35F6, ZNF407, SLC25A22,
HR, OCLM, DUS2, OCM2, TP63, DOCK5, NCR2, GPR173, RARB, NF2, PLD1, CRCP, MASP1, PRICKLE3, TCP10L, IGHG1, RREB1, ZNF221, GSTA1, CLTA, HS3ST3B1, ADRB1, CACNG5, ZNF507, TGM4,
HSD17B3, AFF2, MBD2, BTRC, LDHC, BIN3-IT1, NUP188, ZNF343, COQ8B, NR1I3, F2RL2, RHBDD3, ARHGAP35, ARSD, CPS1-IT1, RPAIN, CABP5, LIMK1, TTC22, INSL6, TDRKH, RPLP2, MYO7A, WRNIP1, SLC25A30,
NR6A1, OPN1SW, TOLLIP, PRPS1L1, DHX34, CIITA, UCP3, PAX9, FETUB, DKFZP434A062, CEP164, MED25, MIA2, CHAT, JMJD6, GUCA1B, ZPR1P1, MC3R, OR10J1, ULBP2, AKAP6, NFKBIB, APEX2, SEC14L3, KRT35,
TECTA, INSL3, ARK2N, GPR75, NCAPH2, FANCA, HCG4B, GSTT4, NUMA1, SOX30, RARG, LPAL2, KLHL22, MASP2, BCL2, FZR1, ELL, KIR2DL1, TWF2, CYP3A43, GTPBP1, NRG2, FBXO24, ARNT, SRRT,
ADCYAP1R1, TACR1, WNT8B, SLC22A13, OXCT2, CCDC134, CHRNA4, NFKB2, WDR62, FMO6P, GRK6, AKT2, NOS1AP, NOP14-AS1, CRYBG2, GRIN2B, GNB1L, CEP250, GHRH, GSN-AS1, TULP2, KRT83, TAAR5, ITGB1, C22orf31,
U2AF2, INE1, WDR4, MKRN2, IFNA21, FAM215A, SOX14, PLCB2, OR10H2, TIAM1, PDHA2, LINC01711, SHH, LRRC75B, INTS1, PELP1, PRKCE, PRKCG, CENPO, DTX2, GCGR, CRYGA, GALK1, PLOD3, SMURF1,
RHEB, TSSC4, GPR22, NUP88, ODAD2, MOS, MYBBP1A, KIF22, PHEX, TACR3, XYLB, PFKFB4, GPLD1, COG4, HR44, EHMT1, RBBP9, HES2, KRT33B, ADAM22, TSSK2, CER1, NUP214, RRP12, ANKS1B,
DENND6B, ULBP1, TCF20, GRM2, TAS2R13, SPAG11A, TMOD2, TAS2R3, CNGB1, PCM1, CACNA1F, FUS, DTX2P1-UPK3BP1-PMS2P11, KRT32, ZC3H7B, HDAC6, ZZEF1, OR7A10, ATF7IP, ASH1L, BTNL2, NOX3, ABCB8, CHRNB3, ZNF212,
MAPK4, KIAA0319, CDKL5, CYP4F3, SUV39H1, SLC12A4, ASIP, KIAA1614, TUBGCP2, MIP, ERC2-IT1, GRM1, GSG1, FZD8, FAM76A, MTMR3, KCNB2, PRAMEF10, RNH1, S100A6, PLEKHG3, CHRNB4, LINC01558, ZNF460, AKAP4,
LMNA, RGR, OR1G1, ART4, NKX6-1, PACC1, KRT36, NPTXR, ALX3, ARHGAP1, OR1D2, SCN8A, DDX51, CYP2D6, APOL5, CRTC1, NKX3-1, TAF9B, C19orf73, ANGPT4, DHX38, ADAM20, NELFB, RPA1, KMT2D,
CCDC85B, TLE1, GABRQ, ADAM18, TBR1, SSX7, RAB40A, HTR1D, CRHR2, FGF23, KRT33A, PCDHB1, FOXN3-AS2, KCNJ9, HCFC1, SLC24A2, P2RX2, IL17RC, IFT122, RPL21, LMTK2, NCLN, COL4A3, LOC644450

Gene list: MOK knockdown 96h A375
